# Understanding Cooperation Tal1 Leukaemia GSE98899 10

Organism: Mus musculus
Source: Enrichr library RNAseq Automatic GEO Signatures Mouse
Set type: genes differentially expressed between conditions of a GEO RNA-seq study

Up-regulated or higher (250):
Abce1 Abi3 Adgrg1 Aen Afdn Agfg1 Agrn Ahr Akap6 Alcam Aldh1b1 Angpt1 Angptl2 Aopep Arhgap5 Arhgef10l Arl4c Arx Atad3a Atp1b3 Atp8a2 AW011738 B4galnt2 B4galnt4 Bfsp2
Bivm Blk Bop1 Bpifc Bzw2 Cacna1d Cad Capn5 Cblb Ccr7 Cd160 Cd3g Cdc20b Cdca7 Cdh1 Cdv3 Chdh Chit1 Clcn2 Col15a1 Coro2a Crip1 Ctla4 Ddx21 Ddx54
Def6 Deptor Desi1 Dglucy Dio2 Dipk1a Dtx1 Dusp5 Eaf1 Egr3 Elavl1 Epas1 Epcip Ephb2 Erap1 Erg Esm1 Ets1 Fabp5 Fbl Fbxo7 Fkbp5 Flnb Flt1 Ftsj3
Gart Gbp3 Gfra1 Gls Gm12250 Gm12435 Gm2a Gm6189 Gm9920 Gnl3 Gpatch4 Gpr18 Gypc Gzma Gzmb Heatr1 Hectd1 Hes1 Hey1 Hs6st3 I830077J02Rik Iars1 Ifih1 Il12rb2 Il17rb
Il2ra Il31ra Il7r Ipo4 Ipo5 Irf1 Itga9 Itgal Khdc1a Kifc3 Ldlr Lmo4 Lrp8 Ly6d Lynx1 Maf Mafb Marchf3 Mars1 Matn2 Mboat1 Mdfi Mettl1 Mettl6 Mical1
Morf4l2 Mpzl2 Mthfd2 Mybbp1a Mycn Myl4 Myof Naa25 Nab1 Naf1 Naga Nat10 Ncald Nckap5 Ndst1 Nme1 Nob1 Noc2l Nod1 Myc Nol9 Nolc1 Nop2 Nop56 Notch1
Notch3 Nrarp Nrros Nsg2 Nsun2 Olfm5 Otulinl Pa2g4 Patz1 Pglyrp2 Pheta2 Pik3ip1 Pitpnm2 Plekha7 Pmm1 Polr1a Pou2af1 Ppan Pprc1 Prag1 Prkag1 Prmt3 Ptger4 Rag1 Rag2
Ralb Ralgps2 Rasal1 Rbm38 Rcc2 Rcsd1 Rgs1 Rhobtb3 Rnf157 Rps6ka5 Rrp12 Runx1 Rxra Samhd1 Sdad1 Sell Serpinb6b Sh3pxd2a Shisa5 Shmt2 Sidt1 Slc16a1 Slc16a5 Slc16a7 Slc35d3
Slc35f2 Slc7a1 Slc9a2 Smim5 Smo Snx18 Srm St8sia6 Stat1 Steap3 Stom Ston2 Svep1 Sytl3 Tbc1d2b Tcf12 Tedc1 Tenm4 Tex2 Them6 Timp2 Tm9sf2 Tmem131 Tmem132a Tmem50b
Tns3 Tpd52 Trgc1 Trim66 Trmt61a Trp53i13 Trpa1 Tspan2 Tspan9 Tsr1 Tuba4a Ube2e2 Ubqln3 Uhrf1 Unc13b Unc93b1 Utp25 Vash1 Vegfa Vmp1 Wdr43 Xrcc6 Xylt1 Zcchc2 Zfp385a

Down-regulated or lower (250):
Ptger2, Ddhd2, Il17rc, Rcbtb2, Sytl1, Ahnak, Clec2i, Wfs1, Kcnh4, Rab11fip4, Sh2d5, Cdc14a, Rere, Il17re, Pgr, Thsd1, Rfx2, Hpgds, Cttn, Nbeal2, Ighm, Raph1, Clec12a, Ankrd33b, Nol4l,
Reg2, Il18r1, Igf1r, Gm12960, Mettl8, Plec, Axdnd1, Garin3, Abi2, Abca1, Ccnj, Flt3, Ahcyl2, Ampd1, Fndc1, Slc27a1, Hid1, Tlk1, Rfx1, P2rx1, Slfn5, Slc22a23, Klra7, Lrrc8a, Cabyr,
Mettl27, Cdh24, Tle2, BC106179, Dhrs3, Cracr2a, Mef2a, Apobr, Gm16485, Ubxn11, Tecpr1, Tdrkh, Appl2, Sipa1l1, Grap2, Tspan32, Sptbn1, Dgkd, Serpini1, Zfp174, Scn4b, Il10ra, Runx2, Gm7694, Srgap3,
Osbpl3, Heatr9, Plxdc1, Slc7a2, Baiap2, Rpgrip1l, Slc34a3, Satb1, Cc2d2b, Fat4, Dock5, Igsf9, Scml4, Calcrl, Paox, N4bp2, Camkk2, Il4ra, Ppfia1, Spred3, Adamtsl2, Numbl, Gm42674, P2ry1, Ltbp1,
Mturn, Itsn1, Bcl2, Card11, Rorc, Strip2, Ppm1h, Zfhx3, Sgk3, St8sia1, Ripply3, Ccr9, Slc22a15, Gcnt1, Foxred2, Bcl6, Ccr2, Atosa, Klrd1, Tmprss4, Adcy9, Sbf2, Mcoln2, Osbpl1a, Cracdl,
Tfrc, Ldlrap1, Gcsam, Usp35, Wfdc18, Gm19125, Kif17, Zfp831, Avpr2, Morc1, Stambpl1, Gpr174, Irf2bp2, Stard9, Sytl2, Trim46, Ryr3, Slc66a3, Afap1, Caprin2, Thrb, Tmem38a, Man2a1, Mdga1, Zbtb16,
Zcchc14, Thbs1, Haus8, Tdrd5, Nsd2, D930048N14Rik, Pstpip1, Scart1, Dab2ip, Gcnt4, Nyap1, Eya2, Ccl9, Il18, Mn1, Ssbp2, Ankrd44, Il18rap, Fam169a, Or4c10b, Uck1, Lingo4, Rasa4, Dnai7, Cd276,
Dusp15, Elfn2, Pip4k2a, Or4c10, Nptn, Lztfl1, Nr3c1, Slc43a2, Kif21b, Padi2, Mprip, Rbms1, Orai2, Tpcn1, Prrg1, Cd247, Dcaf17, Trim58, Soat1, Sik1, Slc20a1, Myo7a, Cplane1, Atp13a2, Arhgap26,
Mgst2, Slc37a3, Gm3052, Abtb1, Il21r, Cuedc1, Ccl4, Scart2, Rora, Pomt1, Cd200r1, Gimap8, Flt3l, Syn2, Ptprk, Madd, Cpeb2, Irag1, Taf15, Dll1, Pou6f1, Enthd1, 9330132A10Rik, Skil, BC049352,
E030030I06Rik, Gprin3, Dhx34, Pim2, Irak2, Ap1s2, Or4e5, Itk, Cpne2, Hdac9, Rassf2, Mfsd8, Gm28035, Rttn, Trp53inp2, S100a4, Lca5, Robo3, Slc36a1, Dyrk1b, Parvb, Nos1ap, Enah, Tns1, Lpar6

Study: GSE98899
